Morantel
Homo sapiens, Enrichr library LINCS L1000 Chem Pert Consensus Sigs

Set type: genes differentially expressed after treatment with a drug or compound
Resource: https://maayanlab.cloud/sigcom-lincs/#/Download

Up-regulated or higher (243):
ABHD2, ACAT2, ADCY1, ADM, AKAP7, AKR1B10, ALDH1A3, ALDH3A1, ALDH3A2, ALG8, ANPEP, ANXA5, ARPP19, ASAP1, ASPH, ATP6V1B2, BEX1, BEX4, CA11, CA2, CADM1, CADPS2, CAPN2, CCL19, CCN2,
CCR5, CDC20, CDK2AP1, CDKN3, CHEK2, CHGB, CIAO3, CITED2, CLEC4A, CLEC7A, CNR1, COQ8A, CPE, CPVL, CREB1, CREB3L1, CRK, CST3, CTPS1, CTSZ, CXCL11, CXCL12, CXCL8, CXCL9, CYP1B1,
CYP3A5, DACT1, DLC1, DMXL2, DPM3, EAPP, EEF1A2, EGR2, EHD4, EIF1AY, EPB41L3, EPHA3, EPN2, EXOSC4, FAP, FBXO21, FBXO3, FGL2, FHL1, FLT1, FRAT2, GABBR1, GADD45G, GASK1B, GATA6,
GATM, GLUL, GOLT1B, GPATCH8, GPRASP1, GRIA2, GSTA4, GTPBP8, HBEGF, HLA-DRB1, HLF, HMGB2, HNMT, ID1, IFRD2, IGFBP5, IGSF6, IKBKE, IRAK3, IRS1, ISG20L2, JAG1, JMJD6, KANK1, KLF4,
KLF9, KYNU, LDLR, LEF1, LMO2, LRP1, LRRC59, LXN, LYPD1, LYZ, MAF, MAFB, MAP3K5, MAP3K8, ME2, MED1, MEF2A, MGAT2, MLXIP, MRPS2, MS4A4A, MS4A6A, MSL1, MYO7A, NABP2,
NACC2, NADK, NAP1L3, NBL1, NDN, NDUFAF1, NDUFAF4, NEO1, NMD3, NME3, NOP16, NOTCH2, NPTN, NPY, NR4A2, NREP, NRGN, NUMB, NUSAP1, OBSL1, P4HTM, PAK1, PCDH9, PCLAF, PDSS1,
PEG3, PGAM1, PHACTR2, PHLDA1, PHLPP1, PKM, PLA2G2A, PLCL2, PLCXD1, PLOD2, PLSCR1, PLVAP, PLXDC1, POSTN, PPP1CC, PRKAR2B, PSMB3, PSME3, PTPRG, PTPRN2, PTTG1, RAB2A, RAB5C, RAB7A, RASGRP1,
RCAN1, RCAN2, RHOBTB3, RLF, ROBO1, RRS1, RSL1D1, S100A7, S100A8, S100A9, SCAF11, SCG5, SCO2, SDC2, SELENOT, SERP1, SERPINE2, SERPINF1, SFRP1, SHC1, SLC16A2, SLC19A2, SLC2A3, SLC4A4, SMAD1,
SMAD4, SMAD7, SMPDL3A, SOX11, SPCS1, SPINT1, SPRY1, SPRY2, SPTSSA, SRP72, STUB1, SUCLG2, SULF1, TBC1D9B, TENT5A, TFF2, TGFB1, THBS1, TIMM13, TIMM9, TIMP3, TIPARP, TLR4, TM4SF1, TMEM14A,
TMEM158, TNFRSF11B, TOB2, TOX3, TPK1, TRIB2, TVP23B, TYMP, TYMS, UBE2D1, UBP1, ULK2, UQCRC1, VCAN, WSB2, YME1L1, ZEB2, ZWINT

Down-regulated or lower (245):
SESN1, LGR5, FTH1, FBLN5, GPM6B, NVL, COL14A1, MYH11, TTC39A, FERMT2, LSM5, MMP7, VTCN1, SLCO1B3, ANXA1, GNLY, NXT2, SEL1L3, ZBTB18, TCF7, MS4A1, DSG2, ITIH5, PTGDS, SCNN1A,
LGALS1, ST6GALNAC2, SEC14L1, ALOX15B, RAD51AP1, DLK1, INHBB, PARP4, EYA2, GABRP, KLF5, KRT17, PTCH1, IFI27, BHLHE41, MUC16, FABP4, SCGB2A1, IKZF1, AP2A2, OLFM4, HLA-DQA1, SCGB2A2, ITM2C, RRAS2,
MYBPC1, LIMCH1, PDCD4, CRYAB, NTRK2, RBM34, EFNA1, MAOB, RND3, PIP, MME, EGFL6, SOX9, WFDC2, GUSB, HEATR1, EIF2S3, ARMCX3, CASP10, FOLR1, SLPI, MTR, FLNC, RFTN1, KRT20,
LPL, PLPP2, ARMCX6, TES, SCUBE2, ATP5F1E, HSDL2, RNF167, TACSTD2, RAB40B, ZMYND8, PCK2, JADE3, ELF3, PLAAT4, TMEM41B, NRN1, GOLGA8H, PHF20, OPRPN, DEGS1, CST1, AQP1, GTF3A, TNFSF10,
KLK7, NPIPB3, PDGFRL, KLK6, YPEL5, ADA, NFATC3, AMIGO2, RGCC, SLC39A8, CELSR1, MCAM, ARHGAP29, MECOM, RNASE1, RHOH, SCGB1A1, S100A2, EFHD1, PLS1, ADIRF, TMPRSS3, TXN, CAPG, CDK2AP2,
AHNAK2, SCRIB, FNBP1, CFD, L1CAM, TFPI2, GALNT6, MGLL, NKG7, PPOX, DEFB1, ASS1, TRIM38, SYBU, TFAP2C, OLFML2A, PDIA4, POPDC3, DKK1, SSR3, GDF15, GNAS, UBAP2, KRT18, DACH1,
PPL, OFD1, KLK5, IFI6, PELI1, CASP2, MID1, MXI1, TPD52, CRABP1, ADGRG6, KLK10, PLAAT3, TSC22D1, PIN4, ACKR3, PPP1R3C, CYP4B1, ALCAM, BCHE, MET, MSN, SERPINB9, MKNK2, ANXA3,
RBM26, CPA3, NNMT, STC2, ASPA, IGF2BP3, NOL3, LY75, PRPF4, HMG20B, PARP2, RRBP1, FBLN2, ZNF195, WFDC1, APOD, PUF60, TBCE, VAMP1, MAOA, CXCL14, AREG, BPGM, CPS1, SLC26A3,
PTN, AGL, RGS3, IFITM1, E2F2, AQP3, KLK8, DNAJA3, JCHAIN, LAMC1, C3, TRIM29, REEP1, MLF1, MYLK, SCGB1D2, KRT8, RAB29, CSRP1, CST6, KRT5, PRUNE2, KRT14, KRT23, NEBL,
MLPH, ARL4A, ATF3, MSLN, ADGRE5, TARP, NOTCH1, RUNX3, PTHLH, EEF1D, SYNM, GAL, PRSS21, EIF5A, NUTF2, TUBA1A, KRT7, NUP85, AOC1, SLC34A2
